Organism: Homo sapiens
Source: BioGRID ORCS
Library: CRISPRn (Hundley, 2021) (CRISPRn, knockout, Cas9)
Format: Pool, positive and negative selection
Genes scored: 697
Analysis: Log2 Fold Change (L2FC)
Hit criterion: Score.1 (Log2FC) <= -0.3 AND Score.2 (p-Value) <= 0.01 OR Score.1 (Log2FC) >= 0.3 AND Score.2 (p-Value) <= 0.01
Study: Hundley FV (2021), PMID 33539788

Hits (7):
- SKP2 (S-phase kinase associated protein 2): Log2FC -0.581
- DCAF7 (DDB1 and CUL4 associated factor 7): Log2FC -0.447
- ZBTB2 (zinc finger and BTB domain containing 2): Log2FC -0.403
- VPS18 (VPS18 core subunit of CORVET and HOPS complexes): Log2FC -0.368
- USP1 (ubiquitin specific peptidase 1): Log2FC -0.303
- TRIP12 (thyroid hormone receptor interactor 12): Log2FC 0.332
- COP1 (COP1 E3 ubiquitin ligase): Log2FC 0.426

Screen: Increased/decreased drug resistance in HAP-1, Ipatasertib 1 µM
The authors screened for human ubiquitin pathway genes, including 629 E3 ubiquitin ligases and 56 deubiquitinating enzymes (DUBs), whose knockout led to increased resistance to the specified drug (positive log2fc) or increased sensitivity to the drug (negative log2fc).|Biological process: G1/Growth
Cells: HAP-1 (Chronic Myelogenous Leukemia Cell Line)
Setup: Drug Exposure, 8 Days, Ipatasertib 1 µM
Phenotype: response to chemicals
